Organism: Homo sapiens
Source: Enrichr library LINCS L1000 Chem Pert
Set type: genes differentially expressed after treatment with a drug or compound
Resource: https://clue.io/

Up-regulated or higher (50):
ABCA1, ACAA2, ADH5, AHCYL2, AKAP8L, ALDOB, AMT, AMZ2, ANKRD12, ANXA2P1, ANXA2P2, APOE, ARHGAP28, B3GALT1, BAP1, CAPZA2, CCL25, CCR3, CD81, CDHR1, CEP97, CLN3, CNGB3, DICER1, DSG2,
EDEM3, EP300, ERGIC3, ERLIN1, FNBP1, HSP90B1, INVS, ITGB3BP, LOXL1, NR0B1, P4HA2, PHGDH, PMM2, POLD4, PTK2B, RARB, RFPL2, RITA1, RNF34, SH3BP5, SLC27A3, SLC35F6, SYNGR3, TBP, TMEM258

Down-regulated or lower (17):
- ANAPC5 (anaphase promoting complex subunit 5)
- CDK7 (cyclin dependent kinase 7)
- CRYZ (crystallin zeta)
- DTNA (dystrobrevin alpha)
- ID4 (inhibitor of DNA binding 4)
- IDH1 (isocitrate dehydrogenase (NADP(+)) 1)
- LBP (lipopolysaccharide binding protein)
- MAPKAPK2 (MAPK activated protein kinase 2)
- NPRL2 (NPR2 like, GATOR1 complex subunit)
- PLCB3 (phospholipase C beta 3)
- RABEPK (Rab9 effector protein with kelch motifs)
- TM4SF1 (transmembrane 4 L six family member 1)
- TP53BP1 (tumor protein p53 binding protein 1)
- ZNF783 (zinc finger protein 783)
- ZNF79 (zinc finger protein 79)
- ZNHIT2 (zinc finger HIT-type containing 2)
- ZNHIT6 (zinc finger HIT-type containing 6)

Gene set: CPC016 HT29 6H-pyrrolidinedithiocarbamate ammonium-10.0
